CPC009 PC3 24H-BRD-K18726304-10.0
Homo sapiens, Enrichr library LINCS L1000 Chem Pert

Set type: genes differentially expressed after treatment with a drug or compound
Resource: https://clue.io/

Up-regulated or higher (35):
DHRS12, PDE4DIP, EPHA3, ACKR4, BIN3, MTMR7, ITPKA, PPFIBP2, KRT10, ECEL1, KDM5A, LILRB3, PIN1P1, LAMP2, UBR5, NBR1, SNX6, MAPKBP1, LEPR, CALM1, EMILIN1, PCK2, CCHCR1, C6orf62, CYB5B,
MAP2K2, CDK18, SRCAP, GYS1, RSU1, MEIS3P1, CDK10, PKP3, APOE, ZNF407

Down-regulated or lower (33):
ACTL7A, AFF1, ALDOA, ALX3, APEH, ARHGAP28, ARPP19, ARRB2, ASAP2, ATF1, ATXN7L1, BTD, CACNB1, CASP2, CD40, CHN2, CLEC1B, CRIM1, CYP1A1, DHRS2, ELK4, FLJ11292, FLJ42627, FOSL1, HCG4B,
HOXB8, ID2, LAMB4, MPP3, NRIP3, RFX5, TERF2IP, ZMYM2
